Set: LJP006 HA1E 24H-JW-7-24-1-3.33
Species: Homo sapiens
Database: Enrichr library LINCS L1000 Chem Pert
Set type: genes differentially expressed after treatment with a drug or compound
Resource: https://clue.io/

Up-regulated or higher (76):
- RTN1 (reticulon 1)
- PLA2G4A (phospholipase A2 group IVA)
- ETHE1 (ETHE1 persulfide dioxygenase)
- CEBPB (CCAAT enhancer binding protein beta)
- TRDV3 (T cell receptor delta variable 3)
- GLRX (glutaredoxin)
- GALC (galactosylceramidase)
- TRAPPC6A (trafficking protein particle complex subunit 6A)
- ATP9A (ATPase phospholipid transporting 9A)
- SPRY1 (sprouty RTK signaling antagonist 1)
- COL5A2 (collagen type V alpha 2 chain)
- MMP2 (matrix metallopeptidase 2)
- KCNJ2 (potassium inwardly rectifying channel subfamily J member 2)
- SLC25A6 (solute carrier family 25 member 6)
- GADD45B (growth arrest and DNA damage inducible beta)
- SAT1 (spermidine/spermine N1-acetyltransferase 1)
- TCEA2 (transcription elongation factor A2)
- CA2 (carbonic anhydrase 2)
- NELL2 (neural EGFL like 2)
- HAUS4 (HAUS augmin like complex subunit 4)
- RAB13 (RAB13, member RAS oncogene family)
- CDK19 (cyclin dependent kinase 19)
- NETO2 (neuropilin and tolloid like 2)
- CCP110 (centriolar coiled-coil protein 110)
- CDKN1A (cyclin dependent kinase inhibitor 1A)
- TRD (T cell receptor delta locus)
- EIF1AY (eukaryotic translation initiation factor 1A Y-linked)
- EVI2A (ecotropic viral integration site 2A)
- CTSK (cathepsin K)
- LETMD1 (LETM1 domain containing 1)
- SPRY2 (sprouty RTK signaling antagonist 2)
- HSD17B2 (hydroxysteroid 17-beta dehydrogenase 2)
- NOP53 (NOP53 ribosome biogenesis factor)
- TRIM2 (tripartite motif containing 2)
- DUSP6 (dual specificity phosphatase 6)
- TPSB2 (tryptase beta 2)
- FBN1 (fibrillin 1)
- ADAT1 (adenosine deaminase tRNA specific 1)
- N4BP2L1 (NEDD4 binding protein 2 like 1)
- JADE2 (jade family PHD finger 2)
- H2AC25 (H2A clustered histone 25)
- CHI3L1 (chitinase 3 like 1)
- MAFF (MAF bZIP transcription factor F)
- ZNF91 (zinc finger protein 91)
- ST18 (ST18 C2H2C-type zinc finger transcription factor)
- TMEM97 (transmembrane protein 97)
- FA2H (fatty acid 2-hydroxylase)
- DDX3Y (DEAD-box helicase 3 Y-linked)
- VAT1 (vesicle amine transport 1)
- MAN2A1 (mannosidase alpha class 2A member 1)
- CRYBG1 (crystallin beta-gamma domain containing 1)
- ARL4C (ARF like GTPase 4C)
- DALRD3 (DALR anticodon binding domain containing 3)
- WDR13 (WD repeat domain 13)
- DKK3 (dickkopf Wnt signaling pathway inhibitor 3)
- CXADR (CXADR cell adhesion molecule)
- IRS2 (insulin receptor substrate 2)
- FCGBP (Fc gamma binding protein)
- HMGA2 (high mobility group AT-hook 2)
- GPR37 (G protein-coupled receptor 37)
- CD99 (CD99 molecule (Xg blood group))
- AREG (amphiregulin)
- FEZ1 (fasciculation and elongation protein zeta 1)
- ID2 (inhibitor of DNA binding 2)
- GPX4 (glutathione peroxidase 4)
- PXDN (peroxidasin)
- FBLN1 (fibulin 1)
- P4HTM (prolyl 4-hydroxylase, transmembrane)
- KDM5D (lysine demethylase 5D)
- GSN (gelsolin)
- TPSAB1 (tryptase alpha/beta 1)
- DGLUCY (D-glutamate cyclase)
- PTN (pleiotrophin)
- HOPX (HOP homeobox)
- SQSTM1 (sequestosome 1)
- OXA1L (OXA1L mitochondrial inner membrane insertase)

Down-regulated or lower (98):
PHGDH, EIF5A, STC2, GYG1, BNIP3, CD47, SRPRB, TFRC, PGK1, GPI, NPR3, PGM1, GATAD2A, AK4, PEG3, LRRC59, PLOD1, SCARB1, PLOD2, FNDC3B, AKR1C1, EGF, IGFBP3, HS3ST1, TARS1,
SUB1, PSMD14, ZDHHC6, MAOB, MTHFD2, SLC16A3, AGT, GALNT2, SDC2, RHOBTB3, APOA2, FKBP10, ABAT, PDCD4, COL1A1, P4HA1, TNS1, DLK1, CALU, TACSTD2, SSR1, P4HA2, MLLT11, BAG2, NAT1,
ALB, ATP1A1, MGP, ROBO1, LAPTM4B, TSLIG3A, FKBP14, CCL2, SLC16A1, GTF2A2, FAM162A, SERPINE2, GLIPR1, ALDH18A1, YARS1, PLAT, MATN2, SLC7A5, CDH3, PSAT1, DDIT4, TNFAIP3, MARS1, RRBP1, ST3GAL5,
ALDOA, GARS1, SERPINA5, NME1, AQP3, PDLIM5, ICAM1, CDH2, SLC2A1, DNM1L, ALDOC, BCAT1, SIAH2, TXNDC9, CXCL8, IGFBP5, GPC3, XIST, CTSZ, RCAN1, UGDH, SLC39A14, DHRS2
